Ethambutol
Homo sapiens, Enrichr library LINCS L1000 Chem Pert Consensus Sigs

Set type: genes differentially expressed after treatment with a drug or compound
Resource: https://maayanlab.cloud/sigcom-lincs/#/Download

Up-regulated or higher (247):
ABL1 ACE2 ACP5 ACSM3 ACTB ACTN1 ADAMDEC1 AHR AHSG AKR1B10 ALB ALCAM ALDH1A1 AP1S1 APLP2 APOA2 APOBEC3B APOC3 ARID1A ARMCX1 ARMCX2 ARNT2 ATP6V1B2 ATXN1 AZGP1
B3GNT2 CA2 CALD1 CALML5 CALR CAVIN2 CCN1 CCNB1 CD1D CD200 CD40 CD44 CD58 CD79A CDC20 CDK12 CDR2L CENPT CES1 CKAP2 CKS2 CLCA2 CNOT3 CNOT7 COL4A5
COL4A6 CPE CRYAB CST3 CTSH CTSZ CXCL14 CYBRD1 DCK DDX18 DDX60 DIO1 DIPK1A DKK1 DMD DPYD DSC3 DSG1 DUSP2 EDNRB EGR1 EMP2 EMX2 EN1 ENC1
ENDOD1 ENPP1 EPB41L4B EREG ESD ESR1 EXT1 F2RL1 FABP1 FBXO11 FLNA FMO5 FOLR1 FST FXYD6 FZD7 GALNT3 GALNT6 GGT1 GLS GNA11 GOLGA8A GPNMB GSDME GSTP1
GULP1 HAT1 HIPK3 HLA-DMB HLA-DQB1 HMGB1 HNMT HOXC6 HSPA4 HSPH1 ID4 IFI44 IFI44L IFRD2 IGF2BP3 ILK IRF8 ISG15 ITGA6 ITPRID2 KCTD12 KCTD14 KIF14 KLF4 KLK10
KLK5 KRT81 KYNU LGALS2 LITAF LMNB1 LPAR6 LRRC41 LY75 MAPK13 MAPK6 MAT2A MAZ METTL17 MFAP5 MFN1 MICAL2 MLF2 MSL1 MYO1B NCK1 NEK2 NFATC3 NME4 NRGN
NRP1 NUP85 OAT PAK1 PALLD PBK PCGF2 PDGFC PDGFD PDP1 PDZK1IP1 PEA15 PECR PEG10 PER2 PHACTR1 PKD2 PLAT PLK1 PLK2 PLSCR3 PMM2 PON3 POSTN PPFIBP2
PRNP PROM1 PRR7 PRSS21 PSMD5 PTHLH PTMS PTPRZ1 PUDP PXMP2 RAB25 RAB2A RAB38 RAP1GAP2 RDX REG3A RGS13 RGS4 RNF138 RRS1 RYK S100A6 SCG2 SCGB1D2 SCGB2A1
SDC2 SELENOP SFRP1 SGK1 SHCBP1 SIRPA SLC12A8 SLC35F2 SLC43A3 SLC5A6 SNAI2 SNX11 SNX13 SORBS2 SORBS3 SPR SRSF11 SST ST14 ST6GALNAC5 STAT6 STUB1 SUMO3 TACC3 TENT5A
TFEC TFRC TGFBI TGFBR2 THAP12 TLR7 TM4SF1 TNFRSF11B TNFRSF17 TPM4 TRIM22 TTK TUBA4A UBR7 UVRAG VAPB VASP VTCN1 WSB2 YWHAE ZNF124 ZWINT

Down-regulated or lower (246):
HCLS1, THOC2, MNS1, LEF1, CEACAM5, S100P, PRKCQ, MSMB, BHLHE41, CD8A, LRRFIP1, HILPDA, CFH, PLTP, GZMB, MME, TUBB4A, UBQLN2, FBLN1, PRKAR2B, FGFR4, SERPINB1, VCAM1, G0S2, ZDHHC11,
GRSF1, GZMH, SLCO4A1, BASP1, TCF12, PTCH1, CTH, HPGD, EGFL6, CLTC, FPR1, PFKFB3, RHOBTB3, C1QB, CHST15, CETN2, NAMPT, CCL5, C1QA, PLIN1, NR2F1, ZHX2, LPCAT1, COL2A1, ANGPTL4,
VLDLR, PTPRN2, CRISPLD2, SCGB1A1, SERPINB6, SLC2A1, FAM174B, NT5C2, ADA, SLC6A8, FGFR1, ZSCAN18, KLF5, ARHGAP32, TRH, FGFR3, PYGB, CEACAM6, MCOLN1, COL15A1, DSP, PPP1R3C, IGFBP5, HLA-C, TBC1D31,
LTF, DEFA4, TCN1, SH3GL3, PRF1, ITGAM, NDNF, MAP1LC3B, CCNG2, PIEZO2, MOXD1, ST3GAL5, CCL4, C1QTNF3, CHAC1, DUSP5, BRD8, GZMA, BANP, STOM, FOXA1, PLA2G2A, AKR7A2, DDIT4, TGFBR3,
STK39, ANGPTL2, ZCCHC24, AKAP12, TNIP1, LIMCH1, PTN, LAMP5, GDF15, WDR19, NID2, ECM1, RBKS, ZIC1, SRPX2, FOXD1, ANK2, APBA2, TWIST1, DNAJC1, KDM5D, TUBB2B, WFDC1, UCP2, NPTX2,
TAP1, STK10, TGFA, ROBO1, CYP11A1, STN1, PCSK6, WDR45, SYBU, RUNX1, EIF5, AQP3, CP, PCDH9, RALBP1, AKR7A3, EIF1AY, ACAT2, TRAPPC6A, MPDZ, RGS1, PLS1, FABP4, CADPS2, SLC4A4,
SYNM, KRT18, SLN, QSOX1, NKG7, INSR, HSD11B1, PLEKHO2, SOD2, KIAA0753, AEBP1, ANKRD11, NBL1, TRIM8, STC2, COLEC12, TPP1, IGFBP4, MOSPD1, SLC26A2, CRTAC1, LAP3, FA2H, SIX1, ITM2A,
NCAM1, TMPRSS11E, CIB1, EZR, EYA1, HLA-E, PCOLCE2, SLC35E3, GPM6B, RHOB, RRAGD, DDX3Y, HSPA12A, NDUFA8, MAN1C1, WWOX, ADIPOQ, ACTC1, LPL, RUNX3, CTSA, HBB, GPX3, IRS2, DEPP1,
APOD, ATP1A2, RIDA, MT1X, BAMBI, NPC1, PSMB9, GALE, C1R, INA, HMOX1, STX1A, PCDH17, RAB29, ELOVL5, CST1, TFF3, OPTN, CD163, DNAJC12, EHD3, S100A8, SERPINE2, TUBB6, CRNN,
CST7, SDC4, HMGB3, APLNR, SORBS1, ARHGEF6, CLGN, A2M, CYFIP2, TSPAN13, DDIT3, GRB10, MMP11, KLRK1, RPS4Y1, CELF2, MLPH, MNAT1, CSRP2, ALDOC, FCGR3B
